Gene set: CPC004 VCAP 24H-sib 1893-10.0
Species: Homo sapiens
Database: Enrichr library LINCS L1000 Chem Pert
Set type: genes differentially expressed after treatment with a drug or compound
Resource: https://clue.io/

Up-regulated or higher (62):
- ANAPC5 (anaphase promoting complex subunit 5)
- NOP14-AS1 (NOP14 antisense RNA 1)
- APOA1 (apolipoprotein A1)
- MAPKAPK2 (MAPK activated protein kinase 2)
- PKIG (cAMP-dependent protein kinase inhibitor gamma)
- ATXN2L (ataxin 2 like)
- CACNA1I (calcium voltage-gated channel subunit alpha1 I)
- CNPPD1 (cyclin Pas1/PHO80 domain containing 1)
- IGHM (immunoglobulin heavy constant mu)
- GHR (growth hormone receptor)
- OXCT1 (3-oxoacid CoA-transferase 1)
- CLDND1 (claudin domain containing 1)
- CHD8 (chromodomain helicase DNA binding protein 8)
- AKR1C3 (aldo-keto reductase family 1 member C3)
- NTRK2 (neurotrophic receptor tyrosine kinase 2)
- CCNA2 (cyclin A2)
- ARHGDIB (Rho GDP dissociation inhibitor beta)
- FAM234B (family with sequence similarity 234 member B)
- MRPS16 (mitochondrial ribosomal protein S16)
- ZXDC (ZXD family zinc finger C)
- GADD45A (growth arrest and DNA damage inducible alpha)
- EDEM3 (ER degradation enhancing alpha-mannosidase like protein 3)
- BFSP2 (beaded filament structural protein 2)
- ERBB3 (erb-b2 receptor tyrosine kinase 3)
- CCKBR (cholecystokinin B receptor)
- ANKRD12 (ankyrin repeat domain 12)
- PTPRC (protein tyrosine phosphatase receptor type C)
- FBXW10B (F-box and WD repeat domain containing 10B)
- DLGAP2 (DLG associated protein 2)
- LOX (lysyl oxidase)
- AK2 (adenylate kinase 2)
- NRSN2 (neurensin 2)
- CACNA1H (calcium voltage-gated channel subunit alpha1 H)
- CDH10 (cadherin 10)
- FCAR (Fc alpha receptor)
- DDB2 (damage specific DNA binding protein 2)
- CARD8 (caspase recruitment domain family member 8)
- PAGR1 (PAXIP1 associated glutamate rich protein 1)
- PLPBP (pyridoxal phosphate binding protein)
- DEPDC1 (DEP domain containing 1)
- OXA1L (OXA1L mitochondrial inner membrane insertase)
- CACNA1D (calcium voltage-gated channel subunit alpha1 D)
- HEXB (hexosaminidase subunit beta)
- LYRM1 (LYR motif containing 1)
- ARID5B (AT-rich interaction domain 5B)
- CLEC10A (C-type lectin domain containing 10A)
- PKP3 (plakophilin 3)
- ARHGEF10 (Rho guanine nucleotide exchange factor 10)
- EIF3B (eukaryotic translation initiation factor 3 subunit B)
- GPC4 (glypican 4)
- CLN3 (CLN3 lysosomal/endosomal transmembrane protein, battenin)
- TMEM97 (transmembrane protein 97)
- MYL9 (myosin light chain 9)
- EIF4E (eukaryotic translation initiation factor 4E)
- TM4SF1 (transmembrane 4 L six family member 1)
- CNOT1 (CCR4-NOT transcription complex subunit 1)
- COPZ2 (coat protein complex I subunit zeta 2)
- BMP1 (bone morphogenetic protein 1)
- PTPN21 (protein tyrosine phosphatase non-receptor type 21)
- RECK (reversion inducing cysteine rich protein with kazal motifs)
- ANP32A (acidic nuclear phosphoprotein 32 family member A)
- EP300 (EP300 lysine acetyltransferase)

Down-regulated or lower (94):
RBM6, MSH6, GRIN1, TARBP1, DPP6, MTFR1, DOCK5, CORO1A, CPNE1, ITGB4, AP1S1, DBT, FN1, FERMT2, HFE, CSF1, SINHCAF, NRIP3, KARS1, ASMT, ZSCAN16, ZNF839, GPR137, FBN1, GATA3,
TAF6, ZPBP, TENT4A, CR2, HES1, VAT1, ACOT9, CLK4, ZP2, GAR1, HAUS6, AKR1C1, CCNH, CTTN, ATF7IP, IFT20, ICA1, GNA11, QTMAN, ABCA4, EIF1, CDC42EP2, EFCAB14, ARHGAP1, PLPP1,
PRKACA, XPNPEP1, HGF, NRG1, ZNHIT1, FKBP4, CABIN1, JADE2, ZZEF1, ZSCAN12, NAXD, EXTL1, MYO10, ZYX, SMNDC1, ME2, TIMM9, ZRSR2, ZNF84, CCL5, GOSR2, CENPC, DFFA, CPOX, SPTAN1,
PAICS, POLR1HASP, AIF1, CROCC, INTS3, EML3, NPC1, CAPN2, EGR1, UBE3B, IMPG1, GART, DSG2, ALDH4A1, ZNRF4, BATF, DRD3, TMEM242, SMYD3
